Set: BRD-A19037878_trichostatin A_PC3_24.0_h_10.0_um
Species: Homo sapiens
Database: Harmonizome dataset LINCS L1000 CMAP Signatures of Differentially Expressed Genes for Small Molecules
Set type: small molecule perturbation
Association: gene-small molecule associations by differential expression of gene following small molecule perturbation
Measurement: gene expression by L1000 assay

Increased expression (544):
1060P11.3, AAMDC, ABAT, ABCA8, ABCB1, ABCF3, ACKR3, ACLY, ACSL3, ACTG2, ADA2, ADD3, ADGRF5, ADGRL2, ADRB2, AKR1B1, ALAS1, ALB, ALDH4A1, ALDOA, ALDOB, ALDOC, AMDHD2, ANKRD11, ANKRD46,
ANKS1A, ANO10, AOPEP, APBB2, AQP1, ARHGEF18, ARL4C, ARMCX1, ASMTL, ASS1, ATF3, ATG2A, ATOX1, ATP10D, ATP6V0D1, ATP6V1C1, ATP6V1D, ATP6V1E1, BAMBI, BBLN, BBOX1, BEX4, BLNK, BMP2, BPGM,
BPHL, BTG1, BTG2, BZW2, C14orf132, C2CD2L, C3AR1, C4BPA, C5AR1, CA2, CA4, CACNA2D2, CADM1, CALD1, CALM1, CAP1, CAPN3, CASP9, CAV2, CCDC28A, CCL20, CCL4, CCN2, CCND3, CCNG2,
CCNL1, CD24, CD46, CD55, CDC42, CDK11A, CDK5RAP3, CDKN1A, CDKN1C, CEMIP, CEMIP2, CES1, CES2, CETN2, CGA, CHAC1, CHGB, CHI3L1, CHKA, CHMP1B, CHMP5, CHN2, CHST12, CITED2, CLDN18,
CLDND1, CLIC5, COL5A1, CORO1A, CPA3, CPD, CPE, CPM, CPVL, CREG1, CRISPLD2, CRP, CSRP1, CSRP2, CSTA, CTAG2, CTH, CTR9, CXCL10, CXCL9, CYB5A, CYB5R1, CYBB, CYFIP2, CYLD,
CYP1A1, CYP2E1, CYP4B1, CYP51A1, DACH1, DACT1, DAPK1, DDIT3, DDIT4, DDX10, DDX17, DDX3Y, DEFA4, DEPP1, DGKZ, DHCR7, DHDDS, DHRS2, DKK3, DLK1, DMXL2, DNAJB1, DNAJB4, DNAJB9, DNAJC6,
DOCK9, DRC9, DUSP10, DUSP6, DYRK3, EAF2, EDN3, EDNRB, EFHD1, EFNB2, EIF1AY, ELP1, ENPP1, EPAS1, EPHA3, EZR, FABP1, FABP7, FADS3, FAM107A, FAM117A, FBXO2, FDFT1, FDPS, FEZ1,
FGFR3, FGFR4, FILIP1L, FKBP14, FN1, FOLR1, FOSB, FOXO4, FRY, FUCA1, G6PD, GABARAPL2, GADD45A, GADD45B, GAGE3, GAS6, GATA6, GATM, GBP1, GBP2, GC, GCDH, GLA, GLUL, GM2A,
GMCL1, GNS, GOLGA7, GOLGB1, GPNMB, GPR137B, GPR37, GREM1, GRN, GSDMB, GSTA1, GSTM3, GTF2B, H1-0, H1-2, H2AC11, H2AC25, H2AC6, H2BC12L, H2BC21, H2BC4, H2BC5, H2BC6, H2BC7, H2BC8,
H3C10, H4C8, HBP1, HECA, HEPH, HERC5, HHEX, HIPK1, HLA-DQA1, HMGCR, HMGCS1, HMOX1, HOXD1, HPCAL1, HSPA1A, HSPA2, HSPA6, ICAM1, ID2, ID3, IDH3A, IDI1, IER5, IFI27, IFI30,
IFI44L, IFI6, IFIT1, IFT20, IFT27, IFT57, IGFBP5, IGKV4-1, IL17RB, IL32, INHBA, INSIG1, INSR, IPO13, IQGAP2, ISG15, ITM2C, JAG1, JAM3, JCAD, JUN, JUNB, JUND, KAZN, KCTD12,
KCTD13, KDM5D, KIDINS220, KIF5C, KLF6, KLF9, KLHL24, KNG1, L1CAM, LAMP2, LBH, LCN2, LGALS4, LGMN, LGR4, LIPG, LMCD1, LPIN1, LRCH4, LRRN3, LSS, LUC7L3, LUM, LYSET, MAF,
MAGEA1, MAGEA12, MAGEA3, MAGEA4, MAGEA6, MAGEB2, MAGEH1, MAN1A1, MAN2B1, MAOB, MAP1A, MAP1LC3B, MAPRE2, MARCHF6, MAST3, MCOLN1, MEGF9, MGP, MGST3, MICA, MICB, MIR22HG, MLF1, MMP1, MMP19,
MMP3, MPC1, MPP1, MRS2, MS4A12, MSMO1, MT1E, MT1X, MX1, MYO1B, NAGK, NARF, NAT8, NCAM1, NCF2, NDNF, NEAT1, NECTIN3, NEDD9, NEU1, NFIL3, NHERF1, NIT1, NLRP2, NMT2,
NOSIP, NPC1, NPC2, NPIPB3, NPL, NPRL2, NR4A1, NR4A2, NR4A3, NRCAM, NSUN5P1, NTRK2, OLFM4, ORM1, ORMDL2, OSTM1, PAX5, PBXIP1, PCDH9, PCK1, PCMT1, PDCD4, PDE6D, PDLIM3, PDPK1,
PDZK1, PEG10, PEG3, PELI1, PFKFB3, PFKM, PI4KA, PIK3CD, PIK3R4, PLA2G15, PLA2G4A, PMAIP1, PNMA8A, POLG2, POLR1D, POP5, POR, PPM1D, PPP1R15A, PPP1R16B, PRAME, PREPL, PRKAR2B, PRKCI, PRPF4,
PSAP, PSPH, PTGDS, PTGER4, PTN, PTPN1, PTPRD, RAB11FIP1, RAB29, RAD9A, RAP1GAP, RBM6, RBP1, RCAN1, REG1A, RGS1, RHOB, RIDA, RIOK3, RMC1, RNASE1, RNF128, ROBO1, ROGDI, RPS6KA2,
RRAD, RRAGC, RRAGD, RSRP1, RTN2, RYBP, S100A8, S100A9, SAT1, SC5D, SCD, SCG2, SCG5, SCGB1D2, SCGB2A2, SCPEP1, SECISBP2L, SELENOP, SEPHS2, SEPTIN4, SERINC3, SERINC5, SERPINB2, SERPINE1, SERPINI1,
SF1, SFTPC, SGCE, SGK1, SIK1, SKAP2, SKIC2, SLC19A2, SLC25A16, SLC25A4, SLC2A5, SLC31A2, SLC6A8, SLC7A7, SNAP23, SNAP25, SND1, SNX2, SORT1, SPINK1, SPINK2, SPOCK2, SPON1, SPTSSA, SQLE,
SQSTM1, SRGN, SRPK2, SRSF6, SSR3, SST, ST3GAL5, STAT1, STK17A, STK38L, STOM, STX12, STX3, STX7, SULF1, SULT1C2, SURF1, TAF10, TAGLN, TAX1BP1, TEK, TESK2, TEX2, TFRC, THBS1,
THEMIS2, TIGAR, TIPARP, TKTL1, TM7SF2, TMEM135, TMEM50B, TNFAIP3, TNFSF10, TOB1, TOX, TPP1, TPPP3, TPST2, TRIM36, TSPAN7, TTLL7, TUBA1A, TUBB2A, TUBB2B, TUFT1, UBE2L6, UBQLN2, UCP2, VAMP1,
VAMP7, VNN1, VSIG4, WASHC4, WDR19, WIPI1, WLS, WSB1, XIST, YKT6, YPEL5, ZBTB18, ZDHHC11, ZFAND5, ZFP36, ZMAT3, ZNF331, ZNF586, ZSWIM8

Decreased expression (669):
MYBL2, LTBP3, STK39, ECM1, ANP32E, MDFIC, TACC3, S100P, GALNT7, PLS3, TRIM44, CKS1B, PAK6, LAMB3, MAPK13, MCTP1, JCHAIN, GINS2, PTTG1, PDZK1IP1, SPRR3, CHRDL1, SENP6, PSCA, HMGA1,
DARS1, IPO5, NRP1, MZT2A, ITGB4, SLC35F2, PSMB6, XPO1, SMC2, KRT18, MYO5C, SLC35G2, TCERG1, IGFBP6, RGCC, HDGFL3, SUV39H1, ETS2, PDE4D, PAICS, GPX1, CXCL14, HSPA8, COL18A1, PTMA,
MUC5B, ITGB5, SUCLG2, INPP4B, IGFBP4, IL27RA, SDC1, IFITM3, PTK2, SORBS2, MSLN, HOXA10, GALNT12, GFUS, RCN1, CTSZ, PLPP2, CEP55, DKK1, FLOT2, FXYD5, SPC25, CBR3, AP2B1, GABPB1,
TSPAN8, MAPKAPK3, CKS2, TMEM109, SLC39A8, MAP1B, HMGB3, GTF3A, CDCP1, CELF2, CST3, OGFOD3, SIM2, KCNN4, TOP2A, PUF60, ITGAE, CCT5, COL5A2, HOPX, PPP1R14B, RAB25, MCM5, KRT14, KRT5,
MET, MGST2, STAP2, KRT8, UBE2E1, ELK3, MUC5AC, HOXB7, TRIP13, EPHA2, ZFP36L1, CEP170, CDK4, PRR7, NBN, CTSK, CILP, P4HTM, CTSH, PSMD11, ALDH5A1, AGR2, PRC1, FHL2, DUT,
PTX3, PKP3, MAP4K4, AURKB, SLC7A1, PDS5A, LTBR, HMGA2, CYP1B1, DCTD, SREK1, ADCY7, HOXC6, KIF15, ATF5, PRMT1, KRT7, PBK, CD99, JADE2, MICALL1, PMF1, BMAL2, HNMT, BAZ1A,
CYP24A1, G0S2, ACAT2, MT1HL1, KIF2C, PHF2, S100A2, KIF20A, AXL, VBP1, SRP72, TASOR, HNRNPA3, MMP14, SPINT2, STAG1, GINS3, SLC7A11, NMI, SMAGP, BCHE, SEL1L3, PIP, ITGA3, NDC80,
CAVIN1, TWF1, SPAG7, BIK, PDGFC, ATF1, HDDC2, KYNU, NPY1R, PTGES, DCLK1, BIRC5, SFN, PDIA3, NOL3, MANSC1, CSE1L, B3GALNT1, DENND1B, KIF14, DPYD, GSTO1, TGM2, TNFAIP2, CA12,
WFDC2, BASP1, SQOR, EGFR, ZBTB38, UBE2E3, SUMO2, KLK10, ABR, ANO1, PTER, TFF1, TFPI2, S100A10, ANK3, FOSL1, CDKN2A, AK4, PATZ1, SCRN1, MRPS35, PGAM1, PLN, EIF5, EPN2,
ARHGDIB, KRT19, HMGB1, KPNB1, RAB13, GPRC5A, NCAPG, PLEKHA5, TPX2, COMT, NME4, MKI67, DEPDC1, KRT15, NME1, HPGD, CD58, CD36, CENPF, MSRA, TACSTD2, BZW1, FSTL1, DUSP4, ZHX2,
SPARC, CD44, CDC25B, LRRC41, ATP9A, USP7, CTPS1, PDLIM1, DLGAP5, ELP5, SLC43A3, CDK1, TDP1, CCNB2, PPIF, CYB5R2, SERPINF1, SRM, ERBB2, HOXA11, CCL19, AURKA, GSAP, RAMP1, TPBG,
IRAK1, PON2, CDCA3, MCM2, IFRD2, SPATS2L, PCGF2, KAT6B, PFAS, LXN, NSMAF, COL6A2, ST7, SPOCK1, CKAP4, CEACAM5, AKAP7, XBP1, KIF23, TCN1, CCT3, NRN1, CHD9, FABP4, LMNB1,
SPRY2, TFPI, PLK1, NNT, MTHFD2, ESR1, TFDP1, SHCBP1, SPDL1, FLT3, DPYSL2, PWP1, PLLP, PHLDA1, COL6A1, ANXA1, UGDH, EIF5A, PITX1, CXCL1, SLC16A7, CALML5, ECT2, IFNGR2, BIN1,
ASPM, FABP5, FERMT1, MSMB, CBFB, PLTP, ANXA3, QKI, ACTN1, TACC2, NFKB1, RBPMS, NIBAN1, CDC45, NFIB, LIMCH1, RRM2, ALDH3A1, ALCAM, CCDC86, SLC5A3, KEAP1, MTA1, SPR, KIF18B,
CFLAR, MOCOS, PPARG, LPGAT1, HOXB6, GANAB, STAT6, ANP32A, PROCR, SLCO1B3, SORBS3, YBX3, SLC27A2, TLCD3A, MLPH, KIF11, TGFBI, MBNL1, INAVA, BID, CASD1, CENPU, GTSE1, BCLAF1, EMP3,
RAD23B, MYBPC1, LMNB2, TUBB, TBL1XR1, STAG2, ISG20, SPRR1A, ACP6, CHEK1, COTL1, POLR2I, PRKCA, PHACTR2, GOLM1, TM9SF3, NUP85, MED13, EEF1D, MAP7, NPEPL1, MT1F, SYBU, FAM111A, BAG3,
TM4SF1, ALDH1A3, BUB1, SYNCRIP, CLU, CD59, SCUBE2, PLEKHJ1, ZEB1, CENPA, FXYD3, TMED3, FBLN1, SP3, PPP4R1, SLC25A37, HJURP, PARP2, RCC1, HNRNPAB, MT1H, LGALS3BP, PDLIM4, ADI1, MYOF,
CRYBG1, NCAPH, CERS2, SLC2A4RG, CMPK1, TNS3, DBN1, MGLL, MAFF, GBE1, TMPO, PGM1, CAPN2, SLCO4A1, GSTT1, AQP3, S100A7, HMGB2, MZT2B, FZD6, MBOAT7, SNRNP25, CXCL8, ANP32B, TYMS,
DLG5, C1R, SLC2A10, NETO2, EPCAM, PLAC8, NELL2, ANXA7, CBX5, MUC16, ZWINT, RNH1, MDK, DHRS3, LY6E, ERO1A, SERPINA1, TIMM13, THBS4, ABCC3, APOBEC3B, TLK1, SCCPDH, AMIGO2, LAMC2,
ACSL5, PIGB, PI3, CTSG, VCAN, NRIP1, TMF1, SLC39A4, GTF2IRD1, NT5E, UAP1, HOXB2, MLLT11, RBMS1, HGSNAT, USP22, CDC25A, PIMREG, HBB, NKX3-1, SPDEF, RAD51, DRAM1, GNAS, POLE2,
MYDGF, EFNA5, AGPAT5, SEPTIN9, FADD, USP13, STEAP1, CDH3, IGFBP7, PLSCR3, STEAP3, TMPRSS4, HSPE1, CCND1, OSBPL8, PLAUR, LYZ, DERA, FOXA1, C1RL, EMP2, ADGRG1, IFI16, PCOLCE, PDLIM2,
MYC, RBMX, NCOR1, KLK11, PFKP, ZMYND11, NIT2, PAM, ADORA2B, RPS11, F12, PRNP, HPRT1, RAI14, NR2F2, ASAP2, OSMR, ADIRF, PLBD1, UBE2C, TSPAN4, NID1, CIT, CCNA2, COCH,
MECOM, RIN2, P4HA1, TNPO1, ZNF532, SFRP1, SUMO3, NSD2, RAD51AP1, CRIP1, NUCKS1, LOX, PHF11, SRPX, FBXO5, TGFBR2, H4C3, GALNT3, RANGRF, PRPS2, AKT1, SLC25A15, EFS, TNFAIP6, WDR82,
SLC16A3, MAD2L1, TSPAN6, AHNAK2, SORD, LPAR1, PLOD2, SCNN1A, TMX1, PPP1CB, TTK, PLP2, SMAD3, MCM7, ITPR3, SEMA3C, H2AZ1, SCEL, PCBD1, TEAD4, SMC1A, RUNX1, SRC, CYB561, TRIM29,
KIF4A, MELK, TNNT1, MRPL23, MALL, FBN1, UFC1, SCP2, AMMECR1, PLAU, DDX21, ECPAS, FBN2, PSMB8, PCLAF, SRPX2, SLC25A13, PSD3, REEP5, LAMC1, LRIG1, KRT23, SYPL1, NUSAP1, DNAJC9,
HSPD1, SLC35B1, PDGFA, LSM5, DEK, PDE4A, CFH, KRT13, WSB2, AUTS2, TGFB1I1, CDCA4, HSPB1, IL15RA, B3GNT1, FOXM1, SERPINH1, YWHAE, SLC4A7, HMMR, LPP, RRM1, IGF1, SMC4, RUFY3,
LGALS1, CENPN, OXTR, CDK2AP1, PAEP, TXNDC9, HDGF, CCNB1, AZGP1, BNIP3, CKAP2, COL4A2, MMP7, LRFN4, DES, CDC20, LOXL1, CYFIP1, OBSL1
